Gene set: Enhancer Regulation Kidney Repair GSE114294 1
Species: Mus musculus
Database: Enrichr library RNAseq Automatic GEO Signatures Mouse
Study: GSE114294
Set type: genes differentially expressed between conditions of a GEO RNA-seq study

Up-regulated or higher (250):
Ier5, Ddit3, Stk38l, Klf2, Csrp1, Smarca5, Plpp1, Scg5, Tmod3, Tmem252, Mmd, H4c9, Chst1, S1pr1, H2-D1, Tspan15, Hspa2, Trim62, Loxl2, Tamalin, Acer2, Sema3g, Zxdc, 5031439G07Rik, Rbmx,
Myo1d, Fam222a, Pdlim7, Hnrnpa0, Usp53, G6pdx, Atp11b, Pde3b, Rgcc, Gadd45a, Sirt1, Sox4, Foxo3, Stub1, H2ac18, Cbr3, Kirrel1, Ifrd1, H3f3b, Slc7a5, Dcbld2, Uchl1, Vasn, Ddn, H2ac19,
Osgin2, Hexim1, Ubqln2, Iffo2, Myo10, Crispld2, Cfap43, Zswim6, Podxl, 6430548M08Rik, Slc12a4, Pvr, Gpr108, Npr1, Nop58, 1810055G02Rik, Ccnl1, Jun, Nes, Slc2a1, Ripk2, Sat1, Nipsnap3b, Akap12, Cdc42ep4,
Bnip2, Hif1a, Sir2l1, Ptpru, Ahi1, H2ax, Amd1, Jund, Elmo2, Esyt2, Ube2d-ps, Polr2a, Xpc, Abca5, Gdf15, Kcnc3, H2bc4, Pag1, Taf4b, Arrdc4, Prpf39, Ccn1, Nabp1, Tmem120b, Atp1b3,
Peli1, Mapk8, Lrch3, Taf1d, Sesn3, Cerk, Ap1s2, Rock2, Bcl2l11, Cnnm4, Pea15a, Acsm1, Mcam, Phtf2, Gm12164, Ybx3, Cd24a, Nufip2, Txnip, Rybp, Maob, Pikfyve, Pcna, Mphosph9, Sema7a,
Dusp1, Nfkbia, Trim28, Usp22, Usp25, Gm14519, Plvap, Efnb1, Cebpb, Sertad1, Brd2, Cdr2l, Ptp4a1, Impact, Col4a2, Nid1, Impdh2, Oxr1, Baiap2, Mknk2, Chrnb2, Slc44a1, Il17rb, Ddx21, F2r,
Filip1l, Lbh, Daam2, Cirbp, Ddit4, Vat1, Pdgfa, Btg1, Ptprj, Slc50a1, Eif4a1, Ccnyl1, Sptan1, Pdlim5, Mcu, Cep78, Aplp2, Sdk1, Litaf, Ddhd2, Rhob, Dnajb4, Ppfibp1, Nop56, Nphs2,
Gnl3, Pim3, Mpzl1, Ccn2, Usp11, Carhsp1, Fam117b, Uba6, Adam15, Rras2, Pfkl, Ptges, Rmc1, Qtman, Serinc3, Sema4c, Per1, Map4, Tspyl2, Samd4, Pde2a, Ecm1, H1f0, Diaph1, Tgfbr1,
Cyp27b1, Oat, Ca15, P4ha2, H1f2, Cdkn1c, Acly, H4c8, Ddx54, Frmd6, Gxylt1, Nptxr, Ctnnb1, Atp6v0a1, Paf1, Qsox1, Klf11, Plod1, Phc2, Slc38a2, Tuba1a, Fgfr2, Mid1ip1, GM10040, Sipa1l2,
Dkk3, Cdc42se2, Peg3, Sgk1, Zfand5, Dgke, Fbp1, Stim2, Cebpd, Srsf2, Snapin, Nrm, Nt5dc3, Cpne1, Cyp26b1, Sgcb, Actn4, Tmem184b, Vcl, Rrbp1, Arl4d, Kpna3, Dnajb9, Ankrd50, Eif2b3

Down-regulated or lower (250):
Rin2, Cfb, Dmtn, Ckmt1, Phc1, Sirt3, Gchfr, Rtkn, Uroc1, Wee1, Mgat3, Gm10787, Slc16a9, Samd9l, Irgm1, Mppe1, Mtfp1, Ceacam2, Mterf2, Zmynd8, Trim63, Gm15217, Acmsd, Fam107a, Thap4,
Ccdc198, Pde4c, Slc36a1, Etfbkmt, Cgref1, Notum, Afmid, Men1, Slc22a13, Nqo2, Erbb3, Bdh1, Adtrp, Afap1l1, Itpripl1, Coq4, Txnl4b, 2610528J11Rik, Aifm3, Nmi, Zhx2, Echdc3, Mep1b, Cblc, Sdsl,
Sirt5, Slc15a2, Ipcef1, Lrrc3, Zbed3, Slc28a1, B4galnt3, Aldh8a1, Nek4, Sema4a, Arsg, Haao, Wscd2, Apoa4, Arhgap27, Nmnat1, E2f2, Cndp1, AI854703, Lgals1, Palm3, Cutal, Sema4g, Aadac, G6pc1,
Dnajc22, Mdk, Tcea3, Rab23, Lama3, Degs2, Cyp2c23, Glod5, Rnf152, BC089597, Ppa2, Slc16a4, B3gat2, Hddc3, Tmigd1, Bend5, Tmem231, Nat8f2, AIM1, Tnfsf12, Pde9a, Cc2d1a, Sucnr1, Aspdh, Naprt,
Ect2, Dtx3l, Ksr2, Eci3, Macrod2, Proc, Map2k6, Vwa1, Iyd, Tlr12, Calml4, Sult1c2, Dio1, Nr1h3, Slc10a2, Atp4a, Hgfac, Epdr1, Parp3, C1rl, Timd2, Ca14, Ncs1, Vwa2, Xndc1,
Slc23a3, Cideb, Hsf2bp, Gpm6a, Irf5, Ca4, Steap3, Fcgr2b, Ggct, Tnfsf10, Hmcn2, Slc51b, Sall2, Syne4, Nlrp6, Poll, Cckar, Gstt1, Cc2d2a, Arhgef39, Kbtbd11, Slc5a11, Wnt5b, Cwh43, Bbs1,
Gne, Acox2, RP23-328F3.4, Tmc6, Det1, Trim7, Ido2, Cyp2d26, Mmachc, Selenbp2, Pipox, Slc22a22, 1700030K09Rik, Tyw3, Fmnl1, Tk1, Cmah, Anpep, Apoh, Tomm40l, Akr1d1, Dcst1, Slc5a6, Ace2, Pvalb,
Slc44a4, Defb29, Erc2, Zfp750, Fggy, Upp2, Ngef, Fam151a, Itgb6, Serpina1f, Spp2, Vps9d1, Srek1ip1, B3galt5, C1qtnf12, BC025446, Tmem184a, Qprt, Gm5113, Sp5, Apoc3, Rbsn, Abcc6, Phlda2, Gm11992,
Arhgef10l, Fam169b, Ggt6, Mcm3ap, Arhgef19, Slc46a3, Malrd1, Src, Nenf, Nrde2, Fitm1, Slc67a1, Csad, Cela1, Mogat1, Slc18b1, Chst3, Tmem178, Slc16a5, Ubiad1, Aspg, Fmo5, Afm, Vwce, Pdzd2,
Fbxo40, Ift122, Rab3il1, Erich4, Sema3b, Dmap1, Kmo, Dnlz, Hpd, Aadat, Trabd2b, Ces1e, Unkl, Sardh, Rprd1b, Phyhd1, Igfbp1, Rarres2, Tmem116, Mgam, Rab17, Slc10a5, Slc26a1, Fgd3, Rab29
